Organism: Homo sapiens
Source: Enrichr library LINCS L1000 Chem Pert
Set type: genes differentially expressed after treatment with a drug or compound
Resource: https://clue.io/

Up-regulated or higher (83):
ACOX1, ALDOB, AMPD1, APOA1, ARHGAP19, ARHGAP22, ARHGAP33, ATF6, ATP2B1, ATP6V0A1, ATP6V0E1, ATXN1, ATXN2L, BBIP1, CAD, CCNB1, CDK5RAP3, CNOT1, COL4A3, CYP51A1, DPT, EID1, ESR1, EVI5, FFAR2,
FRZB, GABBR2, HAB1, HBB, HSPG2, HUS1, ICA1, IGF2R, IGFALS, IGFBP1, IL13RA1, INF2, KCNJ3, KCNK7, KCNMA1, KIF22, KLHL20, KLK13, LILRA6, LMO4, MPP3, MRPL24, MS4A12, NPAS2, NPHS1,
NPM1, NPR2, NPY, NR4A3, NRF1, NSUN6, OGG1, P2RY2, PDE4DIP, PHC1, PLXNB2, PPFIBP2, PPIA, PPP1CC, PSMA7, RAB3GAP2, RADX, RASA1, RETSAT, RHAG, SDHD, SEC63, TAF1D, TBXA2R, TCF12,
TCP10L3, TLL2, TM4SF1, TMPRSS3, TPI1, TRAPPC3, ZFAND5, ZNF329

Down-regulated or lower (147):
ERVMER34-1 COPS8 DDX19A DAXX B3GALT1 TRIB1 HS3ST1 COMT CENPC ANXA11 CIB2 CACNA1G CEACAM8 PTK2B GRB10 CRNN PSMD2 PARP1 CASKIN2 DDX5 DSG2 PHGDH DNAJB4 APBB2 C2
CNPY3 LDAH EML3 BTC CASP5 CHD3 CRB1 C6orf120 ASCL1 EPHB1 GLI2 CCDC30 AQP1 CNOT4 FTCD ESS2 CD59 ADAMTS9 TBP CEP85 ASCC3 RAB3GAP1 RBM6 OXCT1 TIMP2
SKIC2 CHIC2 ASIC3 CCL5 ARID5B TMEM258 CFLAR METRN JMJD6 NOP16 LINC00588 ADGRB1 ATP6V1D USP14 APEH ELK4 FOXA2 ADH5 PSMC6 EMX1 HIKESHI DHRS2 COL10A1 CST1 BAD
CD8A FCAR UTP25 AMPD3 CD86 DVL3 FBXO46 BTBD7 HHEX CYP1A1 IPO9 KLHL21 HROB ATP6V0C ADD1 COA1 UBE2J1 BNC2 PAPPA2 IQGAP1 HPRT1 HECW1 KLF9 CASP4 ADCY10
ICAM1 ESRRA ARL3 EIF4E2 ARHGAP25 JADE2 DOK4 CALML5 C8A COQ8B IFNAR1 ACTL7A CA14 CADM4 MELK CASP6 DCTN1 WDR7 RHOV CTNND1 CCL19 KPLCE PLSCR1 ARPC2 BECN1
COX7A2L MYL9 AUP1 IL1A CASP10 FBXO11 ABI2 CNPPD1 EIF4A1 DSP CD84 HFE HDGFL3 GPR65 QTMAN ZNF862 ETV7 CTSF CARD10 CASP3 TCEA2 ZKSCAN5

Set: CPC015 A549 24H-daunorubicin hydrochloride-10.0
